# Local Compartment Alterations H1-Depleted GSE75426 1

Organism: Mus musculus
Source: Enrichr library RNAseq Automatic GEO Signatures Mouse
Set type: genes differentially expressed between conditions of a GEO RNA-seq study

Up-regulated or higher (249):
Pnck, Noct, Lrp2, Tktl2, Kdm7a, Rec114, Atr, Ldhd, Serpina3m, Fkbp5, Phf21b, Treml2, Izumo1, Myh3, Ebi3, Sycp2, Usp28, Gm8206, Olfml2a, D630023F18Rik, Pgbd1, Mmut, Eif4a2, Shld2, Smc1b,
Klf17, Bcan, Pipox, Inpp5d, Esco2, Themis2, Slc1a3, Fmo1, Smarcad1, Myrf, Best1, Epb41, Plekhg1, Slc15a2, Acsf2, Sbf2, Myl4, Hsf2bp, Rapgef5, Eno3, Gzmm, Inhca, Vmn2r27, Gm8756, Mbd4,
Pde2a, Gm21854, Misp, Kif15, Scn2b, Gm16254, Mucl3, Smg1, Acacb, Cyth4, Sgip1, Cntnap2, Mapk4, Vash1, Mmel1, Hydin, Rgs11, M1ap, Mov10l1, Cmah, Nudt12, Serbp1, Fahd2a, Slc4a8, Gmfg,
Chrnb2, Catsperd, Myo15b, Itpr1, Hlcs, Naa11, Trim13, Cdk5r2, Hmgxb4, Hrc, Gm4204, Spsb4, Idh1, Krt222, Slc67a2, Eml5, Celf3, Prdm5, Unc5a, Fbxo15, Gprasp2, Nmral1, Tspo2, 4930524B15Rik, Slc4a5,
2810408A11Rik, Fry, Syne2, Tia1, Dnai1, Brca2, Khdc3, Mlxipl, Mob3b, H1f0, Arl14epl, Cimap2, Tcp11, Hnrnph3, Megf6, Obi1, Zfp638, Efhc1, Ubr3, Tfr2, Dmc1, Tmc3, Ralgapa1, Nos1, Gpx6,
Cdkl4, Klf11, Rcbtb1, Hpca, Prmt8, Ccdc92b, Tmed2b, Dnah12, Got1l1, Slc38a6, Qprt, Kif21b, Ppfia4, Elmo1, Zfp69, Acsm2, Tal2, Cd59b, B3gnt5, Srgap2, As3mt, Cenpe, Gm6863, Ubash3a, Pin4-ps,
Xlr3c, Zbed6, Pramel13, Rgs9, Fgr, Atp1b2, Galnt16, Deptor, Smpd3, Knstrn, Zfp473, Arhgap11a, Ooep, Psma8, Ccdc160, Kdm3a, Tspoap1, Hat1, Tln2, Des, Fbxo27, Selplg, Mki67, Clmn, Rffl,
Upf2, Prune2, Acan, Spn, Galnt6, Adgrl1, Enpp3, Prrc1, Rps12-ps4, Nopchap1, Scn8a, Fnbp1l, Itgal, Nfe2l3, Smchd1, Hpcal4, GM9864, Rmnd5a, Iqgap2, Ankrd48, Rlbp1, Fam178b, Tex9, Gm7284, Nfam1,
Grm4, Csrnp3, Cd3d, Trim14, U2surp, Slc24a1, Piwil1, Nrarp, Snhg11, Rtl1, Btnl7-ps, Scube1, Nsg2, Pla2g1b, Il2rg, Bcas1, Itsn1, Prkdc, Ice2, Zbtb34, Rbm44, Fam228b, Tbc1d4, Gm21742, Slfn9,
Rhbdl3, Zfp385c, Prss42, Jakmip1, Sox11, Gcfc2, Smtnl1, Srl, Naa16, Fgd5, Bzw2, Lgi1, Vps13b, Nav1, Kcnq2, Hmmr, Sh3gl3, Mettl8, Tet1, Gm11847, Hormad1, Sohlh2, Etl4, Tut4

Down-regulated or lower (250):
1700030C10Rik, 1700123O20Rik, 2310011J03Rik, 4930523C07Rik, 4930524J08Rik, Abcc1, Acadvl, Adgrg6, AI661453, AIM1, Ajuba, Ak1, Akt1, Akt1s1, Anxa6, Apba3, Arf2, Armc6, Arsj, Atf5, Atp11a, AU015836, Bag2, Bhlhe40, Bmp1,
Bmp8b, Bscl2, Bsg, Btla, Ca2, Cap2, Casp8, Cc2d1a, Ccn1, Ccny, Cdc42ep5, Cdc42se1, Cdcp1, Cdipt, Cdx2, Cdx4, Cfap157, Cfl2, Chchd2, Chmp1a, Cited1, Clcn4, Clic1, Col7a1, Colec12,
Cptp, Crtap, Csrp1, Cst3, Ctdnep1, Cth, Cyb561d2, Cyp2b23, D8Ertd738e, Dcdc2a, Ddr1, Degs1, Dio3, Dpysl3, Dsp, Dusp14, Edn1, Egr1, Eif6, Endod1, Epha2, Errfi1, Ets1, Fam177a2, Fat2,
Fez2, Fhl1, Flnc, Fst, Gadd45b, Gal, Gata2, Glis3, Gm13285, Gm14434, Gm14584, GM15662, GM20671, Gm21778, Gm21981, Gm21992, Gm28503, Gm43587, Gm45140, Gm5442, Gm7887, Gm8113, Gm9050, Gna11, Gosr2,
Gramd4, Gstp1, H1f3, H2ac18, H2ac4, H2bc11, H4c8, H4c9, Hoxc13, Id2, Ier3, Iffo2, Ifi209, Ifngr2, Igf2, Igfbp3, Il7, Inpp5a, Insyn1, Ipo4, Ism1, Itgb1, Itgb5, Jcad, Kctd10,
Krt18, Krt8, Lamc2, Lamtor1, Ldlrad4, Llph, Lmo4, Loxl4, Lpar1, Lxn, Ly6e, Macc1, Mageb16-ps2, Maged2, Mal, Map3k8, Marveld1, Mbd1, Mbd3, Med28, Mfn2, Mmp14, Mmp23, Mprip, Mrps7,
Psap, Mtch1, Myadm, Myl12a, Myl6, Natd1, Ndrg1, Ndst4, Nefl, Nfe2l1, Nfkb2, Nipal4, Nkx2-2, Nkx2-9, Nme2, Nodal, Nosip, Otub1, Pcdhgb4, Pcdhgb5, Pdlim4, Pfkfb3, Pgam1-ps2, Pin1, Plac9, Plagl1,
Plce1, Pmm1, Ppp1r10, Prss8, Psmb6, Ptpn14, Rab1b, Rbms2, Rcan1, Reep3, Rnh1, Rpe, Rpl39l, Rrp7a, Rtn4, Runx3, S100a10, S100a11, Samd4, Sccpdh, Selenot, Serpinb9, Serpinb9b, Sp5, Sftpd,
Sh3pxd2a, Slc1a6, Slc23a1, Slc35b4, Slc39a1, Slc39a6, Slc39a7, Slc49a4, Slc4a4, Slc5a5, Slitrk3, Smdt1, Stard3nl, Stx11, Tagln, Tead3, Tes, Tifa, Timm22, Tm9sf4, Tmcc3, Tmed9, Tmem161a, Tmem254, Tmem263,
Tmem45a, Tnfaip6, Tnfrsf12a, Trabd2b, Trim47, Trmt61a, Trp53inp2, Tsen34, Ttyh2, Tubb6, Ubc, Ube2dnl1, Ube2z, Vgf, Vgll3, Wdr1, Wdr18, Wnt4, Wnt7a, Wnt9a, Zfp640, Zfp784, Zfp998, Znrd2

Study: GSE75426
